nilotinib DB04868 human GSE19567 sample 2528
Homo sapiens, Enrichr library Drug Perturbations from GEO

Study: GSE19567
Set type: genes differentially expressed after treatment with a drug or compound
Resource: http://www.ncbi.nlm.nih.gov/geo/

Up-regulated or higher (223):
ADA ADD2 ADSL ALAS2 ALOX5 AMMECR1 ANKRD27 ANXA2 APOC1 APOE ARMCX6 ASAH1 ASH2L ATP5F1E BLVRB BNIP3L BPGM BTG1 C11orf21 CARHSP1 CAT CCND3 CD63 CDKN1C CHPT1
CHST2 CITED2 CLTC COL18A1 CPOX CREG1 CROCCP2 CSTB CTNNB1 CTSB CTSE CTSL CYP3A5 DAZAP2 DLK1 DMXL1 DNAJC9 EEF1A1 EEF1A1P9 EEF1G EFEMP1 EIF2AK1 EIF4A2 EPM2AIP1 ERMAP
FAXDC2 FECH FEZ1 FOXO3 FTH1 FTH1P5 FTL GABARAP GABARAPL2 GLB1 GLRX5 GOLGA8H GTF2IP1 GUK1 GYPA GYPB GYPC GYPE H2AC25 H3C10 H3P6 HBA1 HBB HBBP1 HBD
HBE1 HBG2 HBQ1 HBZ HERC2P9 HMBS HNRNPA1 HNRNPA1P10 HSPA1A HSPA8 ICAM4 IQGAP2 JARID2 KAT2B KEL KHDC4 KLF1 KLF10 KRT19 LASP1 LBH LGR4 LMO2 MAN2A2 MGST3
MORF4L1 MXRA7 MYH10 MYL4 MYL6 NACA NACA4P NARF NBPF10 NBPF15 NCOA4 NFE2 NPL OAT OAZ1 OPTN OSBPL9 PBX1 PFDN5 PI4KAP2 PNISR PODXL PPOX PRAME PROCR
PSAP PTPRO RBM39 RELN RESF1 RHAG RHCE RHD RNASE1 RPL13A RPL18 RPL21 RPL22 RPL23A RPL27 RPL27A RPL3 RPL30 RPL31 RPL36A RPL37 RPL37A RPL39 RPL41 RPL9
RPLP0 RPLP1 RPS13 RPS15 RPS15A RPS18 RPS23 RPS24 RPS25 RPS27 RPS27A RPS3A RPS4X RPS5 RSRP1 RTL8C RTN4 SARAF SAT1 SCPEP1 SDCBP SELENOP SERINC1 SERPINF1 SH3BGRL
SLC25A37 SLC2A1 SLC30A1 SLC30A10 SLC35E2B SLC39A8 SLC4A1 SOD1 SORD SPTA1 SQLE STAM SUMO2 TALDO1 TAX1BP3 TCEAL9 TCF4 TESC TFRC TJP2 TM9SF3 TMEM131 TMEM14B TMOD1 TMT1A
TNNI3 TP53BP2 TPP1 TPT1 TRMT5 TSC22D1 TSPAN13 TSPYL4 TUBA1A TUBA1C TUFT1 TXNIP UBB UCP2 UQCR10 UROD USP15 XIST XK YPEL5 YWHAH YWHAQ ZNF273

Down-regulated or lower (377):
AARS1, ACTB, ACTG1, ACTN4, AGPAT5, AHCY, ALDOA, ALG8, AMIGO2, ANXA1, AP2S1, ARL4A, ARPC1B, ARPC5L, ASNS, ATF4, ATIC, ATP5F1B, ATP5MC3, ATP5MF, ATP5MJ, ATP5PB, ATP5PF, ATP6V0B, ATP6V1G1,
AURKAIP1, BHLHE40, BOLA2, BZW2, C1QBP, CAB39, CACYBP, CAP1, CARS1, CBFB, CCDC59, CCNB1, CCNB1IP1, CCND2, CCT3, CCT4, CCT5, CCT6A, CCT7, CCT8, CD24, CD69, CEBPB, CELF2, CENPU,
CFAP20, CFL1, CHCHD2, CISD1, CKS1B, CLIC1, CMTM6, CNBP, COCH, COX5A, COX5B, COX8A, CSNK2B, CTH, CTSC, CTSH, CUTA, CYCS, DBF4, DDIT3, DDIT4, DDX21, DDX39A, DDX46, DDX5,
DHX15, DKC1, DLD, DNAJC12, DNAJC2, DPM1, DYNLL1, ECHS1, EDF1, EEF1B2, EEF1D, EEF2, EGR1, EIF1, EIF2B1, EIF2S2, EIF3CL, EIF3G, EIF3I, EIF3M, EIF4A1, EIF4A3, EIF4EBP1, EIF4H, ELOVL5,
EMC8, ENO1, ENOPH1, ERH, ETFA, EZH2, FADS1, FBL, FH, FNTA, FXYD5, GAGE12C, GAGE12E, GAGE12I, GAGE3, GAGE5, GAGE8, GAPDH, GARS1, GCSHP5, GDF15, GGCT, GHITM, GLRX2, GPX4,
GSPT1, GSTO1, GTF2A2, GTF3A, H1-2, H2AC19, H2AC6, H2AZ1, H2BC12, H2BC12L, H2BC6, H2BC7, H3-3B, H4C3, HADHB, HAX1, HERPUD1, HHEX, HIGD1A, HINT1, HIRA, HMGB1, HNRNPA1L2, HNRNPA2B1, HNRNPAB,
HSD17B12, HSP90AB1, HSPA14, HSPA5, HSPA9, HSPD1, HSPE1, IARS1, IDH1, IFITM1, IFITM2, IFITM3, IMP3, IMPDH2, IRAK1, JTB, KARS1, KPNB1, KRT18, LAPTM4B, LDHA, LDHB, LRPPRC, LRRC47, LRRC59,
LSM8, LYN, LYPLA1, MAD2L1, MAGEA3, MAGEA6, MAK16, MAPK6, MARS1, MAT2A, MCM6, MCTS1, MDH1, MDH2, MIF, MIR1244-3, MPHOSPH6, MRPL15, MRPL18, MRPL3, MRPS17, MRPS30, MRPS35, MSN, MTHFD1,
MTHFD2, MTIF2, MYB, MYC, MYL12B, NAE1, NAP1L1, NARS1, NDUFA1, NDUFA13, NDUFAB1, NDUFAF4, NDUFB4, NDUFC2, NDUFS6, NDUFV1, NFE2L2, NHP2, NIBAN1, NME1, NME1-NME2, NMU, NOL7, NOLC1, NOP10,
NPM1, NQO2, NSA2, NT5C2, NUCLEOLIN, NUP107, ODC1, OLA1, OPHN1, PA2G4, PAICS, PARK7, PBK, PFN1, PGAM1, PGK1, PHB2, PHGDH, PIM1, POLR2G, POLR2H, POP7, PPA1, PPIH, PPP1CC,
PPP2CA, PRDX1, PRDX4, PRDX6, PRKCB, PRMT1, PRR13, PSMA3, PSMA6, PSMG1, PTBP1, PTGES3, PTMA, PTMAP5, PTP4A2, RAB11FIP1, RAB27A, RAB5IF, RAC1, RAN, RANBP1, RAP1B, RBM15, RBMX, RCN1,
REXO2, RFC4, RHOG, RLIM, RPL10, RPL24, RPL36, RPS14P3, RPS16, RPS26, RSL24D1, RTRAF, RUVBL2, S100A11, SAE1, SAMSN1, SARS1, SCD, SDF2L1, SEC11A, SEH1L, SERBP1, SET, SETP4, SFPQ,
SHMT2, SINHCAF, SLC25A5, SLC25A6, SLC2A3, SLC38A2, SLC39A14, SLC7A5, SLIRP, SMNDC1, SMS, SMYD3, SNRPA1, SNRPB, SNRPD1, SNRPD2, SNRPD3, SNRPF, SNRPG, SNU13, SOCS2, SPCS1, SRP9, SRSF2, SRSF3,
SRSF7, SSB, SSBP1, STRAP, SYNGR3, TAF9, TARS1, TBCA, TBPL1, TCEA1, TFB2M, TIMM13, TMED2, TMED5, TMSB10, TMSB4X, TOMM20, TOMM6, TPI1, TRA2B, TRIAP1, TRIB3, TUBB4B, TUFM, TXN,
UAP1, UBA2, UBE2E1, UBE2N, UBE2S, UFD1, UGP2, UQCR11, UQCRFS1, UQCRH, UQCRQ, UTP11, UTP6, VAMP8, VAPA, VDAC1, VDAC2, VIM, WARS1, XBP1, XPOT, YARS1, YBX3, YRDC, YTHDF2,
ZMPSTE24, ZNF706
